Set: sulfadoxine-3547
Species: Homo sapiens
Database: Harmonizome dataset CMAP Signatures of Differentially Expressed Genes for Small Molecules
Set type: small molecule perturbation
Association: gene-small molecule associations by differential expression of gene following small molecule perturbation
Measurement: gene expression by microarray

Increased expression (98):
- ACO2 (aconitase 2)
- ACSM3 (acyl-CoA synthetase medium chain family member 3)
- ADAM2 (ADAM metallopeptidase domain 2)
- AHSP (alpha hemoglobin stabilizing protein)
- AP3B2 (adaptor related protein complex 3 subunit beta 2)
- APOL2 (apolipoprotein L2)
- ARAP1 (ArfGAP with RhoGAP domain, ankyrin repeat and PH domain 1)
- AREG (amphiregulin)
- ATP1A3 (ATPase Na+/K+ transporting subunit alpha 3)
- CBLIF (cobalamin binding intrinsic factor)
- CCDC71 (coiled-coil domain containing 71)
- CCP110 (centriolar coiled-coil protein 110)
- CEACAM5 (CEA cell adhesion molecule 5)
- CFAP410 (cilia and flagella associated protein 410)
- CLEC3B (C-type lectin domain family 3 member B)
- CNN1 (calponin 1)
- CNTNAP1 (contactin associated protein 1)
- CRABP1 (cellular retinoic acid binding protein 1)
- CRHR2 (corticotropin releasing hormone receptor 2)
- CYLD (CYLD lysine 63 deubiquitinase)
- CYP2C9 (cytochrome P450 family 2 subfamily C member 9)
- CYP4F11 (cytochrome P450 family 4 subfamily F member 11)
- DCAF15 (DDB1 and CUL4 associated factor 15)
- DDO (D-aspartate oxidase)
- DGCR6L (DiGeorge syndrome critical region gene 6 like)
- DNASE2B (deoxyribonuclease 2 beta)
- DUOX1 (dual oxidase 1)
- EFNA3 (ephrin A3)
- EGFR (epidermal growth factor receptor)
- EHD2 (EH domain containing 2)
- FBXO21 (F-box protein 21)
- FBXO4 (F-box protein 4)
- FLJ11292
- GALNT12 (polypeptide N-acetylgalactosaminyltransferase 12)
- GDPD2 (glycerophosphodiester phosphodiesterase domain containing 2)
- GNAT2 (G protein subunit alpha transducin 2)
- GPR161 (G protein-coupled receptor 161)
- GULP1 (GULP PTB domain containing engulfment adaptor 1)
- HLA-DPA1 (major histocompatibility complex, class II, DP alpha 1)
- HMGA1 (high mobility group AT-hook 1)
- HPGD (15-hydroxyprostaglandin dehydrogenase)
- IGHG1 (immunoglobulin heavy constant gamma 1 (G1m marker))
- IL11 (interleukin 11)
- IL6ST (interleukin 6 cytokine family signal transducer)
- INPP5J (inositol polyphosphate-5-phosphatase J)
- KCNAB1 (potassium voltage-gated channel subfamily A regulatory beta subunit 1)
- KCNJ15 (potassium inwardly rectifying channel subfamily J member 15)
- KCNS1 (potassium voltage-gated channel modifier subfamily S member 1)
- KHDRBS3 (KH RNA binding domain containing, signal transduction associated 3)
- LARP7 (La ribonucleoprotein 7, transcriptional regulator)
- LGALS4 (galectin 4)
- LRRC75B (leucine rich repeat containing 75B)
- MAGEA12 (MAGE family member A12)
- MCTP2 (multiple C2 and transmembrane domain containing 2)
- MTCP1 (mature T cell proliferation 1)
- MUC2 (mucin 2, oligomeric mucus/gel-forming)
- NF1 (neurofibromin 1)
- NF2 (NF2, moesin-ezrin-radixin like (MERLIN) tumor suppressor)
- NIPAL3 (NIPA like domain containing 3)
- NKX3-2 (NK3 homeobox 2)
- NPTX1 (neuronal pentraxin 1)
- OBSCN (obscurin, cytoskeletal calmodulin and titin-interacting RhoGEF)
- OSMR (oncostatin M receptor)
- PDE4C (phosphodiesterase 4C)
- PIK3CD (phosphatidylinositol-4,5-bisphosphate 3-kinase catalytic subunit delta)
- PKD2L2 (polycystin 2 like 2, transient receptor potential cation channel)
- PLA2G2A (phospholipase A2 group IIA)
- PLAAT4 (phospholipase A and acyltransferase 4)
- PLAUR (plasminogen activator, urokinase receptor)
- PLCG1 (phospholipase C gamma 1)
- PLIN2 (perilipin 2)
- PMP2 (peripheral myelin protein 2)
- PPFIBP2 (PPFIB scaffold protein 2)
- PRKCA (protein kinase C alpha)
- PTPRB (protein tyrosine phosphatase receptor type B)
- RHOBTB2 (Rho related BTB domain containing 2)
- RNF31 (ring finger protein 31)
- RPS6KA2 (ribosomal protein S6 kinase A2)
- SAYSD1 (SAYSVFN motif domain containing 1)
- SLC16A3 (solute carrier family 16 member 3)
- SLIT2 (slit guidance ligand 2)
- SPTAN1 (spectrin alpha, non-erythrocytic 1)
- TACSTD2 (tumor associated calcium signal transducer 2)
- TASL (TLR adaptor interacting with endolysosomal SLC15A4)
- TBC1D17 (TBC1 domain family member 17)
- TENT5C (terminal nucleotidyltransferase 5C)
- TFEB (transcription factor EB)
- TM4SF4 (transmembrane 4 L six family member 4)
- TMEFF1 (transmembrane protein with EGF like and two follistatin like domains 1)
- TNFAIP2 (TNF alpha induced protein 2)
- TPMT (thiopurine S-methyltransferase)
- TSC22D4 (TSC22 domain family member 4)
- TSHR (thyroid stimulating hormone receptor)
- VCAN (versican)
- WDTC1 (WD and tetratricopeptide repeats 1)
- WFDC2 (WAP four-disulfide core domain 2)
- ZFHX2 (zinc finger homeobox 2)
- ZSCAN18 (zinc finger and SCAN domain containing 18)

Decreased expression (99):
- IFT140 (intraflagellar transport 140)
- ALG12 (ALG12 alpha-1,6-mannosyltransferase)
- GTF2H3 (general transcription factor IIH subunit 3)
- PIM2 (Pim-2 proto-oncogene, serine/threonine kinase)
- GATC (glutamyl-tRNA amidotransferase subunit C)
- CD83 (CD83 molecule)
- ANKRD40 (ankyrin repeat domain 40)
- PC (pyruvate carboxylase)
- GNB1L (G protein subunit beta 1 like)
- LGALS3BP (galectin 3 binding protein)
- KLF3 (KLF transcription factor 3)
- SPRYD7 (SPRY domain containing 7)
- GLCE (glucuronic acid epimerase)
- XPNPEP3 (X-prolyl aminopeptidase 3)
- GINS4 (GINS complex subunit 4)
- SH2D4A (SH2 domain containing 4A)
- MYO19 (myosin XIX)
- SLC12A8 (solute carrier family 12 member 8)
- EIF2S3 (eukaryotic translation initiation factor 2 subunit gamma)
- GNL1 (G protein nucleolar 1)
- PACS1 (phosphofurin acidic cluster sorting protein 1)
- SMG1 (SMG1 nonsense mediated mRNA decay associated PI3K related kinase)
- TAOK1 (TAO kinase 1)
- MTG1 (mitochondrial ribosome associated GTPase 1)
- ACTL8 (actin like 8)
- INCENP (inner centromere protein)
- UBE2L6 (ubiquitin conjugating enzyme E2 L6)
- UAP1L1 (UDP-N-acetylglucosamine pyrophosphorylase 1 like 1)
- KANSL1L (KAT8 regulatory NSL complex subunit 1 like)
- RPGR (retinitis pigmentosa GTPase regulator)
- TUBA3C (tubulin alpha 3c)
- ALPK1 (alpha kinase 1)
- CCNK (cyclin K)
- TMEM209 (transmembrane protein 209)
- SMPD2 (sphingomyelin phosphodiesterase 2)
- SIX1 (SIX homeobox 1)
- ZNF675 (zinc finger protein 675)
- PDIA3 (protein disulfide isomerase family A member 3)
- LHX1 (LIM homeobox 1)
- REEP4 (receptor accessory protein 4)
- KIFC1 (kinesin family member C1)
- CNGB3 (cyclic nucleotide gated channel subunit beta 3)
- ADAM15 (ADAM metallopeptidase domain 15)
- SNUPN (snurportin 1)
- METTL16 (methyltransferase 16, RNA N6-adenosine)
- GAB2 (GRB2 associated binding protein 2)
- USP36 (ubiquitin specific peptidase 36)
- ZNF428 (zinc finger protein 428)
- MAGEA3 (MAGE family member A3)
- ZNF652 (zinc finger protein 652)
- DCAF13 (DDB1 and CUL4 associated factor 13)
- AHDC1 (AT-hook DNA binding motif containing 1)
- KYAT1 (kynurenine aminotransferase 1)
- CISH (cytokine inducible SH2 containing protein)
- SUN2 (Sad1 and UNC84 domain containing 2)
- ATP8B1 (ATPase phospholipid transporting 8B1)
- HYI (hydroxypyruvate isomerase (putative))
- TET3 (tet methylcytosine dioxygenase 3)
- ZNF669 (zinc finger protein 669)
- ZNF611 (zinc finger protein 611)
- KCTD7 (potassium channel tetramerization domain containing 7)
- FBXW12 (F-box and WD repeat domain containing 12)
- PIGZ (phosphatidylinositol glycan anchor biosynthesis class Z (Gwada blood group))
- SLC25A23 (solute carrier family 25 member 23)
- ARRB1 (arrestin beta 1)
- SREBF2 (sterol regulatory element binding transcription factor 2)
- DYRK3 (dual specificity tyrosine phosphorylation regulated kinase 3)
- GUSBP3 (GUSB pseudogene 3)
- H2AC18 (H2A clustered histone 18)
- OR7E156P (olfactory receptor family 7 subfamily E member 156 pseudogene)
- XRCC2 (X-ray repair cross complementing 2)
- LDAF1 (lipid droplet assembly factor 1)
- ZNF324 (zinc finger protein 324)
- HSD17B8 (hydroxysteroid 17-beta dehydrogenase 8)
- DCAF16 (DDB1 and CUL4 associated factor 16)
- CHPF (chondroitin polymerizing factor)
- ZNF91 (zinc finger protein 91)
- TFAP4 (transcription factor AP-4)
- ARHGEF16 (Rho guanine nucleotide exchange factor 16)
- PCDHA9 (protocadherin alpha 9)
- TSPO (translocator protein)
- RBM42 (RNA binding motif protein 42)
- LMO2 (LIM domain only 2)
- ATG16L1 (autophagy related 16 like 1)
- CD82 (CD82 molecule)
- HEATR3 (HEAT repeat containing 3)
- TRMT2B (tRNA methyltransferase 2B)
- CSTA (cystatin A)
- PCDHB8 (protocadherin beta 8)
- GSTCD (glutathione S-transferase C-terminal domain containing)
- WDR91 (WD repeat domain 91)
- H4C6 (H4 clustered histone 6)
- ZNF516 (zinc finger protein 516)
- ATP8B2 (ATPase phospholipid transporting 8B2)
- USP5 (ubiquitin specific peptidase 5)
- EXD3 (exonuclease 3'-5' domain containing 3)
- STAG3L4 (STAG3 cohesin complex component like 4 (pseudogene))
- LRCH1 (leucine rich repeats and calponin homology domain containing 1)
- SCAI (suppressor of cancer cell invasion)
